# Nomifensine

Organism: Homo sapiens
Source: Enrichr library LINCS L1000 Chem Pert Consensus Sigs
Set type: genes differentially expressed after treatment with a drug or compound
Resource: https://maayanlab.cloud/sigcom-lincs/#/Download

Up-regulated or higher (248):
NOTCH2NLA, TMSB15A, CNOT9, TMEM100, GPATCH8, NCK2, TGFA, HACD2, AQP8, CD81, SART1, HLA-B, DHRS11, VPS51, MYO5C, MS4A12, ENO2, DUSP2, PCOLCE2, CARD10, MEOX2, SATB2, SRSF1, COL6A1, NUDT15,
PTGER4, PAN2, PPP2R2B, KYNU, TGM2, ACD, FIBP, GTPBP8, SLC5A6, CLCA1, PTBP1, MAGEA3, PRR5, SLC19A1, CES1, GRWD1, FLII, COL9A3, TUBB2A, ACSL1, PPP2R1B, CA4, FLNA, SLC39A8, CHD7,
ZIC1, SQLE, FABP1, PER2, INSM1, DROSHA, XYLT1, NES, CYP1A1, MAGEA12, RBM34, KLF11, STK10, MUC4, CRABP2, SH3BGRL3, IL12RB2, AIM2, SPATA2L, BMP2, CD36, ADH1C, ATF3, AKAP12, RAD51,
BSG, RBPMS, CCDC86, UBE3B, SF1, MTMR2, NCOA6, TBC1D8, PDCD4, RASA1, LCK, CTSA, NXF1, HIP1, CNR1, AR, CAMK2N1, L1TD1, TUBB2B, GPER1, ROBO1, COBL, SALL1, JMJD6, GGA1,
LCN2, ATP9A, CTSZ, PCSK1, MMP9, KRT13, DHDDS, HP, TMPRSS3, RUNX3, CXCL6, PRSS21, NOTCH2, SDC2, PBX3, PDE4D, HOXA10, AKAP8, RASA4, CLCA4, APRT, SCD, CDA, TCIM, TARP,
TAPBP, EIF1AY, ZBTB35, CAST, EPHB2, CNIH4, SLC1A3, DEFA5, RCN1, GTPBP1, CXADR, NLGN4X, ABCA3, AZU1, MAN2B1, FZD5, ADGRG2, CTSW, MAGEA6, TMEM135, CCL5, CCN2, KDR, PSME4, PPP1R14B,
TRPM4, HTATIP2, ACTG2, LSS, MAST2, ABCG2, MAGEA4, MGLL, VWF, BPTF, POGLUT2, LIMA1, UBE2G2, SF3A2, CDO1, FHL1, NELL2, MDFIC, PLA2G2A, LAMA4, MCOLN1, TFF3, PARVB, PWWP3A, SELENBP1,
SLC75A1, MAGEA1, DPP3, CTSG, FTSJ3, PSMB8, MUC2, CAV1, RPS4Y1, ACTC1, POLR2I, TRPA1, MAOA, ROCK2, GALNT12, NVL, BCL3, S100A10, IFRD2, CKB, NR1I2, PAPSS2, S100A11, CEP57, RASIP1,
REG1A, ATP8A1, ATP5MC2, FOXO1, SPINK1, CAPN2, HMG20B, CASD1, ACSL3, ZBED2, CHRDL1, ARL4A, TRAF3, TMEM255A, AHCYL2, SLC26A3, ITIH5, SORBS1, FABP4, SINHCAF, GSTT1, REG3A, PAEP, DGCR8, ADAMDEC1,
PCK1, MCM5, NFATC3, LPL, SPG11, PLAC8, HOXC10, CS, LPCAT1, IGFBP2, RBP4, KLF6, ZYX, MCTP2, CRYBG1, KIF20A, FSD1, CEACAM7, NID1, RELB, CHKB, ZG16, MICAL1

Down-regulated or lower (245):
ELAVL4, PNMA2, CD48, ALDH2, NSG2, ADD3, MOBP, CLIC4, PPP4C, CEP170, CDH11, TACSTD2, MN1, KRT17, CTSV, FRZB, SAP30, AHR, LMO4, BEX4, VCAN, CISH, CCNB1IP1, GBP1, DLX5,
SPP1, LAMP5, NPY, SLC31A2, DIO1, P2RY13, PRAME, CEBPB, SOX9, SPINT2, PAM16, KRT5, PLAU, VCAM1, PTGDS, SCPEP1, ARMCX3, ARMCX2, LRRC17, KLHL21, PRSS3, F13A1, TJP2, HDHD3, DDIT3,
CHST15, HLA-DOB, HSPA6, CCR5, KRT14, AMIGO2, TLR2, SNX3, SAT1, CFI, TMED5, ITGBL1, MEIS2, OXA1L, GRIA2, ACTR10, CCNG1, SSX2IP, MYBPC1, PIGK, CNIH1, PEG3, GABRP, EDNRA, HOPX,
MMP11, DDIT4, TNFAIP8, MAPT, AQP1, DAPK1, MYH10, SLC38A2, NUPR1, ERBB4, TFPI, GLRB, EIF5A, HGF, DCN, ELOVL5, RAB40B, STAR, DCTN3, DSP, HAL, GSTM3, CX3CR1, KRT7, CD53,
AKR1C3, METTL9, AUH, IPO13, HMOX2, CD69, AZGP1, CLEC7A, MECOM, SULF1, CAPN3, S100A2, LIMCH1, PDGFRA, ACTA2, MFAP3L, IGBP1, TSC22D3, TBX3, WDR45B, COL10A1, RAP2A, KRT23, EPCAM, GPR37,
DLK1, TPD52L1, VSNL1, IFIT1, LMO3, ELK3, C7, HMOX1, GSTT2, GULP1, NPY1R, SELENOP, LY86, RGS4, GOLGA7, SERPINB5, TNFSF10, ZNF277, CLEC4A, CXCL10, JAG1, ANXA10, KAZN, SHB, ALCAM,
CSF3R, EIF1B, ADAMTS1, CLGN, DNAJA3, RNASET2, PEX3, GDF15, HS3ST1, IL33, GSTO1, MOXD1, SRGN, MNDA, RBP1, UROD, DCK, RNF19B, TSPAN8, FMO1, SERPINI1, CA2, IKZF1, RAPGEF5, FUT8,
MUC5AC, LPAR1, LRRC8D, DYNLT1, DNAJB9, DNAJB1, SCRG1, GMPR2, NRGN, FGFR2, LEPROT, BPHL, LDLRAD4, GALNT3, STX7, IFI44L, F2RL1, VTCN1, TIMP3, MARCKSL1, FST, RWDD1, KLK5, DKK1, GJA1,
LGR5, AGTPBP1, HEPH, SFRP1, PTP4A1, STC2, APEX1, GLRX, MORC4, STOML2, ENC1, TIMM9, EVI2A, LTF, LARP6, GUCY1A1, BICC1, CLEC10A, ASCL1, FPR1, GEM, COL4A5, TMT1A, RMI1, LHFPL6,
TMEM106B, CYREN, CDKN1B, NFE2, PLPP3, UCHL1, ALOX5, TM4SF1, LUM, ANKRD46, TEX10, PPIF, TESC, PLAT, PNMA8A, CTBS, FAM171A1, JCHAIN, CYBA, CX3CL1
